CPC008 VCAP 6H-BRD-K02216544-10.0
Homo sapiens, Enrichr library LINCS L1000 Chem Pert

Set type: genes differentially expressed after treatment with a drug or compound
Resource: https://clue.io/

Up-regulated or higher (24):
- ABL1 (ABL proto-oncogene 1, non-receptor tyrosine kinase)
- ACHE (acetylcholinesterase (Yt blood group))
- ARHGAP28 (Rho GTPase activating protein 28)
- ASPH (aspartate beta-hydroxylase)
- AURKA (aurora kinase A)
- BATF (basic leucine zipper ATF-like transcription factor)
- CA12 (carbonic anhydrase 12)
- CACYBP (calcyclin binding protein)
- CASQ2 (calsequestrin 2)
- CBFA2T2 (CBFA2/RUNX1 partner transcriptional co-repressor 2)
- CCKBR (cholecystokinin B receptor)
- CFAP45 (cilia and flagella associated protein 45)
- CNDP2 (carnosine dipeptidase 2)
- DSG2 (desmoglein 2)
- DYRK1B (dual specificity tyrosine phosphorylation regulated kinase 1B)
- EP400 (E1A binding protein p400)
- FKBP4 (FKBP prolyl isomerase 4)
- KLHL35 (kelch like family member 35)
- NAXD (NAD(P)HX dehydratase)
- NOTCH1 (notch receptor 1)
- NR0B1 (nuclear receptor subfamily 0 group B member 1)
- NR0B2 (nuclear receptor subfamily 0 group B member 2)
- PAGR1 (PAXIP1 associated glutamate rich protein 1)
- STUB1 (STIP1 homology and U-box containing protein 1)

Down-regulated or lower (19):
TRIB1, AGRN, TNPO2, GHITM, INTS3, IL1B, ZWILCH, ADCY9, CDC45, ZSCAN2, AFF1, NCR3, ZSCAN18, BEX4, ZSCAN5A, MAP2K2, DCAF11, CFLAR, OLFML2B
